# CPC006 VCAP 24H-sid 26681509-88.8

Organism: Homo sapiens
Source: Enrichr library LINCS L1000 Chem Pert
Set type: genes differentially expressed after treatment with a drug or compound
Resource: https://clue.io/

Up-regulated or higher (28):
- ADCY9 (adenylate cyclase 9)
- AKT1 (AKT serine/threonine kinase 1)
- APRT (adenine phosphoribosyltransferase)
- ARID4B (AT-rich interaction domain 4B)
- ASAP3 (ArfGAP with SH3 domain, ankyrin repeat and PH domain 3)
- ATN1 (atrophin 1)
- BATF (basic leucine zipper ATF-like transcription factor)
- BTBD7 (BTB domain containing 7)
- CBFA2T2 (CBFA2/RUNX1 partner transcriptional co-repressor 2)
- CDKN2D (cyclin dependent kinase inhibitor 2D)
- CEP68 (centrosomal protein 68)
- CLCNKB (chloride voltage-gated channel Kb)
- CMPK1 (cytidine/uridine monophosphate kinase 1)
- COPZ1 (coat protein complex I subunit zeta 1)
- CREB1 (cAMP responsive element binding protein 1)
- DSG2 (desmoglein 2)
- ERAP1 (endoplasmic reticulum aminopeptidase 1)
- ID4 (inhibitor of DNA binding 4)
- INF2 (inverted formin 2)
- ING1 (inhibitor of growth family member 1)
- KAZN (kazrin, periplakin interacting protein)
- LHCGR (luteinizing hormone/choriogonadotropin receptor)
- NAXD (NAD(P)HX dehydratase)
- NOTCH1 (notch receptor 1)
- PRKCI (protein kinase C iota)
- SPAG1 (sperm associated antigen 1)
- TG (thyroglobulin)
- ULK2 (unc-51 like autophagy activating kinase 2)

Down-regulated or lower (21):
ADRB2 AHCYL2 AMD1 CCNH CD47 DPY19L2P2 EDA2R EED EFCAB14 EIF4EBP1 GFRA2 GUCY1A2 IL1B PIP4K2B SMC4 TARBP1 TGFBR2 TOR1A TRAM2 UBE3B YJU2
